Organism: Homo sapiens
Source: KnockTF
Method: differential expression after knockdown or knockout of a transcription factor or cofactor; direction is not given

Most changed genes, in the source's order (500):
DDI1, CDRT15, HOXD8, KRTAP24-1, GCGR, KRT20, SCGB1C1, MEGF10, ACTC1, ANGPT2, MYOM2, GLYCAM1, RNF186, TGFBR3, PRSS37, TMEM232, BHLHA15, DUSP29, ERAS, KRT71, IGF1, GUCA1A, C1QC, OR5AK2, OR11H4,
SPDYE8, VIPR1, PI15, UGT2B4, NR5A1, KCNK18, REG3G, FBXO30, KNG1, TPTE2P3, HEPHL1, FAM41C, MKX, KCNJ4, PGLYRP1, FBP1, CLDN5, PHYHIPL, MAGEA4, CMA1, IL17B, CPB1, XKRX, LILRA5, GSDMA,
BEGAIN, OR6Q1, OR8U8, ZPLD1, SLC22A9, APLNR, SCUBE3, TRAF3IP3, MBD3L1, STAB2, C15orf32, RGL4, WFDC8, SLCO6A1, SCARNA14, PLPPR4, ATP1B2, TTTY7, DMP1, LRRTM3, LEMD1, HHLA2, GRM3, INS-IGF2, TCEAL3,
LRRC14B, MIR155HG, NLRP14, OTOP3, SLC25A48, ASB15, SPINK6, LCP2, DPPA3, KRT12, RXFP3, SYT5, PARVG, RGS16, F7, CD248, MIR19B1, NKD2, KCNB2, FSIP2, SLC2A12, DRC2, HIGD2B, KRT80, ASXL3,
KCNK9, MKRN9P, OR5M8, STAP1, SCN7A, OR51I1, CXCR1, OR5P3, DEFA3, CCND2, RAB30, CAPSL, SEMA5B, PLSCR2, BST2, LOC100132215, TMEM200B, FITM1, RNF144A, POM121L10P, C1orf87, DEFB136, GIPC3, SNORA79, STAB1,
R3HDML, RAMP3, RIPPLY2, AGTR2, IRX4, NANOS2, ANKRD22, SLC67A1-AS, MMP1, PAGE1, NLRP8, EPX, ZNF366, ITGB8, NGFR, SNORA2B, LINC02870, TIFAB, C11orf96, SST, LRP1B, CLDN24, EIF4EBP1, SCARNA13, MTCP1,
SLC29A2, GALNT17, CRYGN, OR5D14, DYNLRB2, EGR2, GARIN1A, STARD6, PLA2G7, OR1L3, B3GNT6, IL22, LMO3, TEK, OAS1, LRRC43, PDILT, GLB1L2, ADAM30, PCSK9, GP2, TRAF1, NKAIN3, SNORA30, RAB37,
SDS, RPGRIP1, PADI4, GARNL3, ACOXL, LECT2, LYPD1, GPT, COL1A1, STOX1, SNAI3, FMR1NB, FPR2, CRYGC, DOC2B, PLPPR5, IFT140, GPR179, TIMM8B, SLC17A1, HES5, SPINK9, HSPB2, IMPG1, SPINK13,
DACT3, KRTAP26-1, ADAMTS2, CCDC85A, CYP26C1, OR4S1, ADAMTS4, ADAM28, STK32B, FCGR3A, SP5, COL2A1, C3orf49, SCARNA20, TMPRSS13, LOC148696, MACC1, FUT2, UBD, NDST3, S100A9, ABCA17P, ODF4, HDHD2, SCARNA11,
SCN11A, GGT6, CD14, FGF14, COL5A1, PDX1, IL38, KHK, ECSCR, DDIT4L, ACOT6, ZNF140, HEY1, AKAP14, ARNT2, TAF7L, MTHFD2L, SLAIN1, NDN, CFHR3, OGN, TMCO2, SOX12, SDR16C5, PROP1,
BSPRY, KRT13, FGF10, INHBB, SAA2, OR56B1, GYG2P1, GPC6, MIMT1, MYB, TMPRSS11E, CPT1B, ADAMTS9, PLA2G2D, PRTG, SNORA67, HLA-DRB5, COL13A1, HAS2, CABP7, CACNA1F, FLVCR2, OR52N4, PTCRA, DPY19L2P1,
TNFAIP3, STAC, TMEM171, DNAJB3P, PKDREJ, ADORA2A, AGPAT4, RLBP1, SLA2, LOC200772, KRT222, NRADDP, ZNF391, BAK1, AVIL, ODAD4, CLRN1, GTSF1, ADGRV1, TSSK3, NRN1, KRT15, PTH1R, CCDC38, NR4A3,
ACTN2, OR56A3, ZNF491, FUT7, TAS2R20, FLRT2, SMCR5, UBQLN3, IRGM, KRT72, KCNH8, SOX15, BMP7, APLN, EFS, SULT6B1, SLC25A24, OLFM1, ARHGAP20, PUS7L, NCCRP1, PNMA6A, SNORA51, FOXI3, LOC728819,
RBP3, FAM47A, ANKS1B, TCP10L2, ACTR3C, SPINK2, THY1, FA2H, SH3BGRL2, GPA33, VGLL1, SNORA48, STK38, IGFL2, ZNF674, DLX5, CEACAM18, EMID1, KANK4, KLK8, NEDD9, SCARNA16, SCARNA8, ANO1, OR8J1,
TAS2R1, GPR68, FGG, ECEL1, LAMB2P1, COL4A1, DNAJC5B, AKR1B15, ITLN2, ZNF706, SLC13A5, ZMYND12, CHRDL1, FGFBP1, TRIM14, FMO4, RNF130, SCARNA18, CDKL2, SOX7, TTTY3, CHRM4, CMPK2, GPLD1, CLDN11,
MYRF-AS1, FRAS1, RESP18, ADAM8, IL1R2, BCAM, ZNF837, TECTB, FOSB, COL22A1, PIGS, CAMK2B, KLF4, LOC728392, PCDHGB6, MPPED2, AKR1B10, MBD5, TRPV6, CTNNA2, GAL, TMC5, GPR82, SNORA62, OLAH,
PMFBP1, SCNN1D, GLTPD2, MMP7, CEBPA, DACH2, TMEM125, SORCS3, PDK4, TSSK1B, UPK2, STC2, MELTF, SLC6A11, G6PC2, ANK1, ABCC2, CCDC191, P2RY10, TFAP4, ZSCAN5B, STXBP6, CDC14A, ISL2, CD244,
PRR15L, CGB3, MYC, SLC5A11, HSD11B2, AGBL2, SAMD9L, CCT6B, CCNJL, IGFL1, KCTD11, OR12D2, SNORD114-4, OR5AS1, OR7G3, ENTPD7, USH2A, L1CAM, TAL1, OR2Y1, NPPC, PCDHGA3, SHISA2, GAGE7, CLEC2A,
NUP210L, ZNF862, ZP2, DLGAP1, LRRC18, PLXND1, TTC29, CTSO, IL11, PCDHA10, FBXO27, MS4A2, MGP, CTSE, SATB2, RHOV, NLRP1, PSCA, IZUMO2, EEF1DP3, CTSW, SCNN1G, GABRP, RPE65, ACOX2,
CCDC160, ATP8B2, NECAB1, TCL1A, CPA4, HPDL, CACNG3, NPAS4, TNFSF4, CFAP96, CEACAM6, NRTN, SCARNA23, ASB5, PARD6A, SLC16A5, B4GALNT1, TNFRSF13B, SLC27A2, DOCK1, BTBD16, SBK1, CCL25, HRK, MAF

Perturbed factor: ELF3 (DataSet_03_305)
